Organism: Homo sapiens
Source: Harmonizome dataset Tahoe Therapeutics Tahoe 100M Perturbation Atlas
Set type: drug perturbation
Association: gene-drug perturbation associations by differential expression of gene following drug perturbation
Measurement: gene expression by RNA-seq

Increased expression (100):
HSPA5, ANGPTL4, FTL, SPAG9, RPS12, MT1X, PTMA, RPS8, KMT2E, GARS1, UBC, FMNL2, FLNB, DDIT4, WSB1, TFRC, ZNF292, RPS10, RPS3, RLF, NAP1L1, RSRC2, TRA2A, RPL11, RPL36,
NPM1, NDRG1, HILPDA, RPL37A, SEPTIN7, RBM39, RPS27A, YBX3, AKAP12, RAB7A, WAC, DSCAM, AMBRA1, EIF1, RPS6, MAP1LC3B, S100A6, TNFRSF10D, RIOK3, KDM5B, FNBP1L, ANXA1, SEC24A, OGA, MATR3,
MAP4K5, NOP58, PTPRJ, RPL26, NPEPPS, RNF145, KLF6, ABTB2, PUM1, IFRD1, GLS2, MTF2, NPR2, GOLGA4, NUCKS1, RPS2, KCNK5, BRD2, RPL23, TPD52, WDR45B, BAIAP2L1, H1-0, PNISR, KDM3A,
KIF1B, ADM, LMNA, TXNIP, HBS1L, TMEM41B, DCAF6, RBM27, HOOK2, PHF21A, LUC7L3, TFG, RYBP, TAF1D, RAB1A, RPL12, KMT2C, RPL13A, CTNNB1, DYRK1A, STRN3, RPS19, ATXN2, PDGFB, TPT1

Decreased expression (100):
- CD44 (CD44 molecule (IN blood group))
- WARS1 (tryptophanyl-tRNA synthetase 1)
- VIM (vimentin)
- TP63 (tumor protein p63)
- DST (dystonin)
- TXNRD1 (thioredoxin reductase 1)
- STAT1 (signal transducer and activator of transcription 1)
- SCD (stearoyl-CoA desaturase)
- SLC38A2 (solute carrier family 38 member 2)
- IMMP2L (inner mitochondrial membrane peptidase subunit 2)
- SRGAP1 (SLIT-ROBO Rho GTPase activating protein 1)
- EHBP1 (EH domain binding protein 1)
- GBE1 (1,4-alpha-glucan branching enzyme 1)
- SEMA3A (semaphorin 3A)
- EFNA5 (ephrin A5)
- CADM2 (cell adhesion molecule 2)
- SLC4A7 (solute carrier family 4 member 7)
- TSC22D1 (TSC22 domain family member 1)
- RIGI (RNA sensor RIG-I)
- CFAP299 (cilia and flagella associated protein 299)
- CANX (calnexin)
- TNS3 (tensin 3)
- PARP14 (poly(ADP-ribose) polymerase family member 14)
- ASAP1 (ArfGAP with SH3 domain, ankyrin repeat and PH domain 1)
- AHNAK (AHNAK nucleoprotein)
- HLA-B (major histocompatibility complex, class I, B)
- RUNX1 (RUNX family transcription factor 1)
- ITGB1 (integrin subunit beta 1)
- PDE10A (phosphodiesterase 10A)
- AGAP1 (ArfGAP with GTPase domain, ankyrin repeat and PH domain 1)
- LOC112694756 (uncharaterized LOC112694756)
- WWTR1 (WW domain containing transcription regulator 1)
- BCAR3 (BCAR3 adaptor protein, NSP family member)
- PLSCR1 (phospholipid scramblase 1)
- DPYD (dihydropyrimidine dehydrogenase)
- CENPF (centromere protein F)
- CMIP (c-Maf inducing protein)
- IL1RAPL1 (interleukin 1 receptor accessory protein like 1)
- RNF213 (ring finger protein 213)
- EXOC4 (exocyst complex component 4)
- PHLDA1 (pleckstrin homology like domain family A member 1)
- EPHA4 (EPH receptor A4)
- RASSF8 (Ras association domain family member 8)
- MKI67 (marker of proliferation Ki-67)
- APP (amyloid beta precursor protein)
- SEMA3C (semaphorin 3C)
- SMURF2 (SMAD specific E3 ubiquitin protein ligase 2)
- ACTG1 (actin gamma 1)
- ARHGAP5 (Rho GTPase activating protein 5)
- MACF1 (microtubule actin crosslinking factor 1)
- CAPN2 (calpain 2)
- GAPDH (glyceraldehyde-3-phosphate dehydrogenase)
- ZBTB38 (zinc finger and BTB domain containing 38)
- IFIH1 (interferon induced with helicase C domain 1)
- LDHA (lactate dehydrogenase A)
- ADARB1 (adenosine deaminase RNA specific B1)
- GCLM (glutamate-cysteine ligase modifier subunit)
- IFIT2 (interferon induced protein with tetratricopeptide repeats 2)
- NT5E (5'-nucleotidase ecto)
- OSMR (oncostatin M receptor)
- DDX60L (DExD/H-box 60 like)
- NCEH1 (neutral cholesterol ester hydrolase 1)
- SETX (senataxin)
- RGS4 (regulator of G protein signaling 4)
- VCL (vinculin)
- MYOF (myoferlin)
- BPTF (bromodomain PHD finger transcription factor)
- USP34 (ubiquitin specific peptidase 34)
- DENND1A (DENN domain containing 1A)
- TM4SF1 (transmembrane 4 L six family member 1)
- ASAP2 (ArfGAP with SH3 domain, ankyrin repeat and PH domain 2)
- SMYD3 (SET and MYND domain containing 3)
- AHNAK2 (AHNAK nucleoprotein 2)
- SP100 (SP100 nuclear body protein)
- ADGRG6 (adhesion G protein-coupled receptor G6)
- LRRFIP1 (LRR binding FLII interacting protein 1)
- ERRFI1 (ERBB receptor feedback inhibitor 1)
- HDLBP (high density lipoprotein binding protein)
- ZC3HAV1 (zinc finger CCCH-type containing, antiviral 1)
- ADAM10 (ADAM metallopeptidase domain 10)
- ZNF217 (zinc finger protein 217)
- NPAS2 (neuronal PAS domain protein 2)
- WDR27 (WD repeat domain 27)
- MBNL2 (muscleblind like splicing regulator 2)
- EGR1 (early growth response 1)
- GNB1 (G protein subunit beta 1)
- CSMD3 (CUB and Sushi multiple domains 3)
- PHLDB2 (pleckstrin homology like domain family B member 2)
- UAP1 (UDP-N-acetylglucosamine pyrophosphorylase 1)
- DOCK11 (dedicator of cytokinesis 11)
- EEF2 (eukaryotic translation elongation factor 2)
- IFI6 (interferon alpha inducible protein 6)
- EIF2AK2 (eukaryotic translation initiation factor 2 alpha kinase 2)
- PLK2 (polo like kinase 2)
- SERPINB9 (serpin family B member 9)
- LPP (LIM domain containing preferred translocation partner in lipoma)
- STXBP5 (syntaxin binding protein 5)
- RASAL2 (RAS protein activator like 2)
- BIRC3 (baculoviral IAP repeat containing 3)
- CDK12 (cyclin dependent kinase 12)

Set: Tucidinostat_MIA PaCa-2
Tucidinostat perturbation in MIA PaCa-2 cell line (Tahoe Therapeutics)
